Organism: Homo sapiens
Source: CM4AI KOLF21J CRISPRi Gene Perturbation Atlas, Harmonizome

Up-regulated genes (212):
ANO3, PNPLA8, EXOC1L, ENPP6, DOCK11, FNBP1, ELFN2, RSPO1, ENKUR, CRH, GSTT2B, ANKS4B, HPR, CMTM2, INSM1, ELP1, CD28, APOB, GALNT13, C17orf107, IP6K3, HCN2, MSX2, SPATA46, STEAP2,
ZNF692, CIST1, SPMIP9, SCN5A, SRPK1, ERMN, DNAJB13, FZD1, GP1BA, CFAP47, AKNAD1, RAB40A, GOLGA8N, MAP1LC3C, S100P, OR5B2, CLEC6A, DDR2, HUS1B, TPPP2, ZCCHC18, LNPK, NUPR1, VCX3B, B3GNT8,
DNASE2B, TENT4B, NDST4, RAMP2, VIT, CDC25C, VWC2L, TMC2, GIPC1, RNASEL, DRP2, TAS2R42, STK33, TNFRSF6B, PTPN2, GPNMB, VTN, TMEM86A, MTNR1B, BTBD19, FRMD3, CSNK2A3, ADH1A, TSKS, ADAMTSL5,
EBF2, CFAP90, ANGPT4, ZNF484, ITGAL, PSG3, FAM124B, PRRT4, SERPINB10, GARIN1B, TMEM100, ZNF277, ACADL, FOXD1, SRMS, GYS2, ZNF750, FKBP5, TAF1L, VSX2, ZCCHC12, SIM2, P2RY6, PTK6, KLK7,
TMEM272, AOAH, PADI6, C18orf63, TMEM121, CNTN4, SLC22A11, MARCHF8, MUC1, PRH2, DUSP10, CSRP3, FAM186A, TBKBP1, CXorf58, OOSP1, IGFL4, TSHZ1, BSND, PSG8, ZMYND15, OR7D2, ZNF827, TEX38, MAML2,
OVOL3, CFAP65, POSTN, FCN3, NOP2, TLR7, TRIM74, CHRNA6, LEKR1, DPP7, HSPA1L, C1orf74, NMNAT1, SAXO5, IGIP, LGALS4, H3C4, TMBIM4, ASIC4, SMKR1, TTC29, FGF3, OTOF, ALDOB, FAM86B2,
EIF4E1B, H2BC4, HHEX, KLK2, IL33, CRX, CARNS1, ASB9, MAP3K7CL, DNAH8, ARHGAP15, MAP4K2, CLRN1, BLNK, GJB1, ART3, AFG1L, CAMK4, PRSS22, MRPS5, CARD9, PTPRQ, SIGLEC5, TIE1, CCDC9B,
IL17B, UPK3B, SYT15, PRF1, NUP43, FBXO27, SMG6, C1QL3, CYB5B, PRSS50, OPRL1, ETFBKMT, IBSP, GFI1B, TNFRSF21, MEIG1, SRPK3, CHPT1, EFCC1, ZAR1, RNF149, HEPHL1, KCNC2, SPINDOC, LRRC73,
GAL3ST2, MAGEC3, LY6G6D, ADGRF5, SPMIP11, MMP10, HTRA4, LRRIQ3, ABCA2, BSPH1, MFAP5, ATPAF1

Silenced gene: SLC36A1
